Organism: Homo sapiens
Source: Harmonizome dataset Tahoe Therapeutics Tahoe 100M Perturbation Atlas
Set type: drug perturbation
Association: gene-drug perturbation associations by differential expression of gene following drug perturbation
Measurement: gene expression by RNA-seq

Increased expression (100):
RPS6, LMO7, MT2A, MYOF, PDE4D, RPS8, DSCAM, CD44, RAI14, TRIO, PDLIM5, NRIP1, NFATC2, RASAL2, AKAP13, INTS6, HIVEP2, RPS12, FNDC3B, FTH1, ATP2B4, PALM2AKAP2, DST, SMAD3, SQSTM1,
PICALM, GBE1, EFNA5, DOK5, MBNL1, ST3GAL6, ATXN1, CDKN2A, ALCAM, ZSWIM6, SLC5A3, HERC4, SIK3, JMJD1C, TGM2, RNF217, RPS2, SLK, LYST, RPL37, PSD3, SEPTIN9, PRRC2C, VMP1, EZR,
PTK2, MT1E, EXT1, MSN, IRS2, AGAP1, RPS3, RABGEF1, ANO6, MRPS6, HIVEP1, BZW1, CYSTM1, UACA, SPIDR, TSC22D1, EGFR, DIAPH1, SMURF1, MBNL2, SYNE2, GPRC5A, MEGF6, TJP1, DOCK5,
EIF5B, RERE, LRRFIP1, ANKRD11, RPL37A, ABTB2, LUZP1, BCAR3, CNTNAP3, TBC1D8, UTRN, VEGFA, VCL, SLTM, BARX2, SVIL, ARHGAP21, IMMP2L, PRELID2, OSMR, GOLGB1, CAMK2D, RACK1, HIVEP3, SPIRE1

Decreased expression (100):
TIMP3, GAPDH, IGF2, PTMA, TPT1, S100A10, HSP90B1, CD55, NDRG1, ITGA6, CLU, AHNAK, KRT17, LDHA, PGK1, PHLDB2, B2M, ANLN, ERO1A, CAV1, ATP1B1, NAMPT, HLA-B, TMSB4X, TOP2A,
DDX60L, EMP1, PDIA3, KRT6A, IFIT3, ITGB1, NUCKS1, ANXA2, FLNB, POTEF, CAPZA1, ZMYND8, CAP1, IFI44, KHDRBS1, SERPINE1, ARL6IP1, VDAC1, RIGI, FUT8, RICTOR, TAGLN2, S100A2, LMNA, RBM39,
ZC3HAV1, H1-0, PJA2, ISG15, MARCHF6, WSB1, CD99, PLEC, DSG2, AP3B1, UBE2V1, ARPC5, SH3BGRL3, ACTG1, RSAD2, HSPG2, RPL27A, PLS3, MYL12A, CANX, HMGA1, ZNFX1, MTPN, PKM, SP100,
CALR, FLNA, GNAS, UBC, C4BPB, PFN1, ARPC2, PTPRJ, FOSL1, RPS24, MYO10, CLINT1, YWHAB, HSPA5, MKI67, ABI3BP, TNFRSF10D, CSNK1E, ARF1, SDCBP, GCC2, HELZ2, IFIH1, ATP5F1B, CCL5

Set: Trimetrexate_Hs 766T
Trimetrexate perturbation in Hs 766T cell line (Tahoe Therapeutics)
